RIOX2
Homo sapiens, Harmonizome dataset CM4AI KOLF21J CRISPRi Gene Perturbation Atlas

ribosomal oxygenase 2 (NCBI Entrez Gene Database, 84864)

Set type: gene perturbation
Association: gene-gene perturbation associations by differential expression of gene A following perturbation of gene B
Measurement: gene expression by RNA-seq

Increased expression (217):
PLVAP, DCAF4L1, PCDHB8, KRT27, UMOD, OGG1, KCNJ9, DSG3, TYRP1, DMRTC1B, TSGA13, DNASE1L3, TSSK4, OR5P3, SLC6A18, MYO7B, LRRD1, SLC6A2, NPAP1, ROBO4, MAGEA2, OLIG1, XCL1, TUBB8, NAA11,
LBX2, KRT77, BFSP2, CPLX3, SPHK1, RTP4, PRDM1, TDO2, NPIPA3, COL15A1, TNFSF10, MYOM3, TNIP3, GFI1, PTGFR, PTGER2, C1orf146, OR51L1, OC90, BTBD16, TMEM276-ZFTRAF1, CCN5, DEPP1, ERVW-1, SULT1B1,
ROPN1B, MYH4, FOXN4, LMNTD1, SRPK3, CCDC198, RNF227, OR56B2, LY6S, TEX53, DDX59-AS1, RHEX, TMEM238L, ACP4, CFAP107, H2AP, XKR3, OR52E5, SYT15, IL31RA, OR6C3, AMBP, ERVFRD-1, PANX3, MAGEB3,
PCDHB11, GRXCR1, FABP9, OR2AT4, NPIPB9, RNF183, FGFBP1, C6, SAA4, CELA2A, CCR9, APOBEC4, TPTE, TFEC, GPR6, SMCO1, GOLGA6C, HGFAC, FOXC1, BLID, GPR50, HSPB9, HLA-DQA1, TCF21, PDCD1,
CWH43, AMN, CSF3R, MAGED4B, DCAF8L2, PPEF2, KLK15, ITGBL1, GNA15, ERICH6B, SPATA3, CPA5, KAZALD1, CLEC4F, LMOD3, KLHL41, LCN1, CRYBB2, RSPH10B2, MAMDC4, CST5, TEKT5, SLC22A24, MLC1, SULT1C3,
PRH2, CDCP2, KCNN4, ESPNL, LPA, CPN2, LAMB4, PPP1R27, CXorf49C, SYT5, GHRH, ANKRD30B, ZNF831, CD22, ITGAM, NKPD1, PLA2G2A, ADAM22, ZBED6, ZIM2, PTCRA, GRAPL, PRTN3, GPR179, LRRC38,
SLX1B, PSG2, CLUL1, ALDH3A1, NMBR, TMC2, EMCN, RBFOX1, PRX, GAGE10, PLN, TFAP4, PNPLA1, LTBR, POT1, PRIMPOL, PRKD3, PIP4K2B, ZIC1, CEBPA, PLK2, CAMTA2, DBNL, ARHGAP10, SLC39A1,
SHE, DIPK1C, RNF126, YY1, GNPDA2, LRIF1, ALDH3B1, HDIP1, CFAP57, GPX2, MROH7, ALDH8A1, WFDC2, KANK3, CCDC32, USP36, MLH1, OLFM1, CHST7, NPC1, LARP6, PKNOX2, TSR3, FYB2, GYS2,
SLC25A28, MBLAC1, KCNJ8, PMP22, ADAT3, CGRRF1, UNC5C, TFCP2, FAM171A1, FAM217B, ZNF214, ATF5, CD226, FLAD1, MANEAL, TRAK2, NXPE3

Decreased expression (108):
- TPRKB (TP53RK binding protein)
- HID1 (HID1 domain containing)
- PABPC1L2B (poly(A) binding protein cytoplasmic 1 like 2B)
- MYO16 (myosin XVI)
- FRK (fyn related Src family tyrosine kinase)
- ZAR1L (zygote arrest 1 like)
- PRSS22 (serine protease 22)
- TMEM184A (transmembrane protein 184A)
- ZNF404 (zinc finger protein 404)
- BEGAIN (brain enriched guanylate kinase associated)
- ALOX15B (arachidonate 15-lipoxygenase type B)
- MAPK11 (mitogen-activated protein kinase 11)
- C3orf49 (chromosome 3 open reading frame 49)
- LONRF2 (LON peptidase N-terminal domain and ring finger 2)
- CNTFR (ciliary neurotrophic factor receptor)
- CARD18 (caspase recruitment domain family member 18)
- CAPN14 (calpain 14)
- ZNF570 (zinc finger protein 570)
- IHO1 (interactor of HORMAD1 1)
- CSMD3 (CUB and Sushi multiple domains 3)
- ADGRG1 (adhesion G protein-coupled receptor G1)
- BRINP3 (BMP/retinoic acid inducible neural specific 3)
- MIA (MIA SH3 domain containing)
- KCNT1 (potassium sodium-activated channel subfamily T member 1)
- KCNE1 (potassium voltage-gated channel subfamily E regulatory subunit 1)
- ACVRL1 (activin A receptor like type 1)
- ANKK1 (ankyrin repeat and kinase domain containing 1)
- FCN3 (ficolin 3)
- OR56A1 (olfactory receptor family 56 subfamily A member 1)
- CAPN9 (calpain 9)
- SH2D6 (SH2 domain containing 6)
- DKKL1 (dickkopf like acrosomal protein 1)
- CYSLTR1 (cysteinyl leukotriene receptor 1)
- TAPT1 (transmembrane anterior posterior transformation 1)
- GPR68 (G protein-coupled receptor 68)
- NKAPD1 (NKAP domain containing 1)
- PLA2G2C (phospholipase A2 group IIC)
- CNTF (ciliary neurotrophic factor)
- DGCR6 (DiGeorge syndrome critical region gene 6)
- UBXN10 (UBX domain protein 10)
- INSYN2B (inhibitory synaptic factor family member 2B)
- CALHM3 (calcium homeostasis modulator 3)
- SLC52A1 (solute carrier family 52 member 1)
- RSPH3 (radial spoke head 3)
- RGMA (repulsive guidance molecule BMP co-receptor a)
- MOGAT3 (monoacylglycerol O-acyltransferase 3)
- JADE3 (jade family PHD finger 3)
- FIP1L1 (factor interacting with PAPOLA and CPSF1)
- MRPL34 (mitochondrial ribosomal protein L34)
- NXPH1 (neurexophilin 1)
- DEXI (Dexi homolog)
- SLC25A20 (solute carrier family 25 member 20)
- SLC1A1 (solute carrier family 1 member 1)
- SSU72 (SSU72 homolog, RNA polymerase II CTD phosphatase)
- SYNPO2 (synaptopodin 2)
- FLACC1 (flagellum associated containing coiled-coil domains 1)
- MRGBP (MRG domain binding protein)
- PPP2R5C (protein phosphatase 2 regulatory subunit B'gamma)
- TEFM (transcription elongation factor, mitochondrial)
- COL9A2 (collagen type IX alpha 2 chain)
- PCP4L1 (Purkinje cell protein 4 like 1)
- ANGPTL4 (angiopoietin like 4)
- RHOU (ras homolog family member U)
- KIF22 (kinesin family member 22)
- SLC1A6 (solute carrier family 1 member 6)
- HNRNPC (heterogeneous nuclear ribonucleoprotein C)
- FAM193A (family with sequence similarity 193 member A)
- RCC1 (regulator of chromosome condensation 1)
- KCNK6 (potassium two pore domain channel subfamily K member 6)
- TSN (translin)
- ELF4 (E74 like ETS transcription factor 4)
- C2orf72 (chromosome 2 open reading frame 72)
- NEK11 (NIMA related kinase 11)
- FOXO4 (forkhead box O4)
- PSMD1 (proteasome 26S subunit, non-ATPase 1)
- DYSF (dysferlin)
- CCNDBP1 (cyclin D1 binding protein 1)
- POLB (DNA polymerase beta)
- PARD6A (par-6 family cell polarity regulator alpha)
- CCSER2 (coiled-coil serine rich protein 2)
- SMCO4 (single-pass membrane protein with coiled-coil domains 4)
- ZNF155 (zinc finger protein 155)
- LRRC9 (leucine rich repeat containing 9)
- CCL25 (C-C motif chemokine ligand 25)
- DDTL (D-dopachrome tautomerase like)
- CIITA (class II major histocompatibility complex transactivator)
- SCARB1 (scavenger receptor class B member 1)
- NREP (neuronal regeneration related protein)
- EIF1 (eukaryotic translation initiation factor 1)
- TMEM126B (transmembrane protein 126B)
- KDM5B (lysine demethylase 5B)
- PNO1 (partner of NOB1 homolog)
- PDLIM4 (PDZ and LIM domain 4)
- RHCE (Rh blood group CcEe antigens)
- WSCD2 (WSC domain sialate O sulfotransferase 2)
- APOH (apolipoprotein H)
- SHC2 (SHC adaptor protein 2)
- SPATA16 (spermatogenesis associated 16)
- ZNF568 (zinc finger protein 568)
- CCT6A (chaperonin containing TCP1 subunit 6A)
- C9orf153 (chromosome 9 open reading frame 153)
- MIA3 (MIA SH3 domain ER export factor 3)
- SYT17 (synaptotagmin 17)
- SPDYE5 (speedy/RINGO cell cycle regulator family member E5)
- RB1CC1 (RB1 inducible coiled-coil 1)
- RPL6 (ribosomal protein L6)
- FANCC (FA complementation group C)
- ABHD14B (abhydrolase domain containing 14B)
